# DKC1

Organism: Homo sapiens
Source: CM4AI KOLF21J CRISPRi Gene Perturbation Atlas, Harmonizome

Up-regulated genes (359):
AARS2, ABHD1, ACHE, ACRBP, ACSM1, ADAM12, ADGRG6, ADH6, ADHFE1, ADRA1D, AFG2B, AMH, ANXA2, AOC2, APOLD1, ARHGEF33, ARHGEF5, ARL13A, ARL14EPL, ARMCX5, ARMCX6, ASB8, ASGR2, ASPNAT, ATP23,
ATP5MGL, ATP6V1C2, AURKC, B3GLCT, BCAS1, BCO1, BCS1L, BEND5, BLOC1S3, BMI1, BORCS7, C1orf116, C1orf202, C1orf74, C1orf94, C1QTNF6, C1QTNF9, C22orf42, CABLES1, CABP4, CACNA1G, CAGE1, CAPN9, CARNS1, CCDC39,
CCDC88B, CCKBR, CCL5, CDHR1, CDHR2, CDK3, CDX4, CELA2A, CES4A, CHPF2, CHRNA10, CILP2, CLDN20, CLEC2A, CLN3, CMPK1, CNBD1, CNBD2, CNIH2, CNTD1, CNTFR, COL8A2, COL9A2, CPEB2, CPLX4,
CRYL1, CTF1, CTSC, CTSK, CYP4X1, DACT2, DCLK3, DCST1, DDB2, DENND2D, DGAT2, DGKI, DNAAF8, DNAH17, DOCK10, DPEP1, DPPA5, E2F8, ECE2, EFCAB5, EFNB3, EGFLAM, EID2B, EIF1, ENPP2,
EPHA5, ERBB2, ERN2, ETFBKMT, FAM186A, FAM228A, FAM240A, FAM3A, FBXO32, FIGNL1, FRAT2, FYB2, GABRA2, GAL3ST4, GAS1, GCNT3, GDPD5, GHR, GJA4, GLIPR1, GOLGA8H, GOLGA8K, GOT1, GPER1, GPR68,
GPRASP3, GPRC6A, GRM2, GSG1, H2AC7, HES2, HGS, HIF1A, HIPK4, HNF4G, HNMT, HRC, HRH3, HSD17B1, HSPA5, HSPB8, ICOSLG, IER3, IFI16, IFT70A, IGFBPL1, IL1A, IL20RA, INAVA, INHBA,
ITLN2, JAK1, JAKMIP3, KBTBD3, KCNA3, KCND3, KCNJ10, KCNN3, KCTD21, KIFAP3, KLF5, KLHL31, KLK12, KRT17, LACC1, LAG3, LAPTM4A, LDB3, LDHAL6A, LDHD, LEFTY2, LEKR1, LOXL4, LPAR6, LRP2BP,
LRRC3, LYG1, MATCAP2, MBD6, MCOLN3, ME3, MEGF9, METTL23, MFSD12, MFSD6L, MICALL2, MLLT1, MMAA, MMACHC, MPZL2, MROH7, MTO1, MX2, MYBPC2, MYD88, MYF6, MYL7, MYSM1, NBPF19, NCMAP,
NDST3, NEU1, NFILZ, NINJ2, NKAIN2, NPNT, NPSR1, NR1I2, NR2E3, NRGN, NRL, NRSN2, OGFOD2, OGFR, OR3A2, OSBPL2, P2RY10, P2RY6, PANO1, PCDHA10, PCDHB4, PCDHGA8, PCP4, PDLIM3, PDP1,
PER1, PFKFB2, PHYHIPL, PKP3, PLA2G2A, PLA2G3, PLA2G4A, PLEKHD1, POLG2, POTEJ, PPIP5K1, PRDM14, PRSS27, PSTPIP1, PTH1R, PYGM, RAB3A, RANBP10, RANBP6, RASAL3, RASL10B, RASL11A, RBM8A, RBP2, REEP1,
RENBP, RERG, RETREG2, RHBDL1, RHOXF2, RIOK3, RLF, RNF207, RORC, RPP14, RS1, RSPH9, RTL9, SAMD14, SCIMP, SEC14L6, SELENOP, SENP7, SERBP1, SERF1A, SGPP2, SH3BGRL, SHFL, SIGLEC11, SIK1,
SKIC2, SLC10A1, SLC16A3, SLC19A1, SLC19A3, SLC22A4, SLC2A12, SLC52A3, SLC5A4, SLC7A10, SMAD7, SMC1B, SNORC, SNPH, SNX31, SOAT1, SOWAHD, SPACA9, SPDYE12, SPHK2, SPINDOC, SRRM5, STEAP4, STK16, STOX1,
STPG4, STXBP2, SULT6B1, SYTL3, TAGLN3, TAS2R1, TAS2R4, TBC1D10A, TBXA2R, TCEA3, TCIRG1, TEDC1, TENT2, TEP1, TEPSIN, THBS3, TMEM154, TMEM170B, TMEM253, TMEM278, TMOD4, TMPRSS6, TOE1, TRAF3IP3, TRDN,
TSBP1, TTYH2, TXLNB, UNC13D, UPK1A, USE1, USP21, VAMP1, VAMP5, VPS28, WBP11, WDR46, WDR81, YJEFN3, ZBBX, ZBTB48, ZC3H10, ZCCHC4, ZFAND2B, ZKSCAN1, ZMYND12, ZNF284, ZNF296, ZNF431, ZNF442,
ZNF468, ZNF513, ZNF555, ZNF563, ZNF581, ZNF600, ZNF667, ZNF708, ZNF773
